CPC002 VCAP 6H-duremesin-10.0
Homo sapiens, Enrichr library LINCS L1000 Chem Pert

Set type: genes differentially expressed after treatment with a drug or compound
Resource: https://clue.io/

Up-regulated or higher (24):
- TAX1BP1 (Tax1 binding protein 1)
- CAPG (capping actin protein, gelsolin like)
- CDK1 (cyclin dependent kinase 1)
- PDE4DIP (phosphodiesterase 4D interacting protein)
- CRBN (cereblon)
- P2RY13 (purinergic receptor P2Y13)
- NR3C1 (nuclear receptor subfamily 3 group C member 1)
- INPP1 (inositol polyphosphate-1-phosphatase)
- CCNC (cyclin C)
- IPO9 (importin 9)
- RAI14 (retinoic acid induced 14)
- MOG (myelin oligodendrocyte glycoprotein)
- HOXB8 (homeobox B8)
- CAPRIN1 (cell cycle associated protein 1)
- LPAR2 (lysophosphatidic acid receptor 2)
- DLEC1 (DLEC1 cilia and flagella associated protein)
- ATN1 (atrophin 1)
- ENDOU (endonuclease, poly(U) specific)
- CCHCR1 (coiled-coil alpha-helical rod protein 1)
- MPC2 (mitochondrial pyruvate carrier 2)
- IFNA2 (interferon alpha 2)
- ABCA5 (ATP binding cassette subfamily A member 5)
- ABCA6 (ATP binding cassette subfamily A member 6)
- CMAS (cytidine monophosphate N-acetylneuraminic acid synthetase)

Down-regulated or lower (29):
- ACTL7A (actin like 7A)
- AJAP1 (adherens junctions associated protein 1)
- ALDOA (aldolase, fructose-bisphosphate A)
- ATG3 (autophagy related 3)
- BATF (basic leucine zipper ATF-like transcription factor)
- BMP15 (bone morphogenetic protein 15)
- C2orf72 (chromosome 2 open reading frame 72)
- CACTIN (cactin, spliceosome C complex subunit)
- CAPN1 (calpain 1)
- CARTPT (CART prepropeptide)
- CD14 (CD14 molecule)
- CD4 (CD4 molecule)
- CIB2 (calcium and integrin binding family member 2)
- CLEC1B (C-type lectin domain family 1 member B)
- CLTB (clathrin light chain B)
- COL8A1 (collagen type VIII alpha 1 chain)
- CRYZ (crystallin zeta)
- DDOST (dolichyl-diphosphooligosaccharide--protein glycosyltransferase non-catalytic subunit)
- DHRS2 (dehydrogenase/reductase 2)
- EIF4E (eukaryotic translation initiation factor 4E)
- GNB5 (G protein subunit beta 5)
- GNG5 (G protein subunit gamma 5)
- HHEX (hematopoietically expressed homeobox)
- KCNQ1 (potassium voltage-gated channel subfamily Q member 1)
- NAXD (NAD(P)HX dehydratase)
- NRIP1 (nuclear receptor interacting protein 1)
- OXCT1 (3-oxoacid CoA-transferase 1)
- PSMA7 (proteasome 20S subunit alpha 7)
- PUM2 (pumilio RNA binding family member 2)
